AD-16-OE34_1uM
Homo sapiens, Harmonizome dataset NIBR DRUG-seq U2OS MoA Box Gene Expression Profiles

Dose=1uM, Octopamine (Novartis, 4581)

Link: https://pubchem.ncbi.nlm.nih.gov/compound/4581
Set type: drug perturbation
Association: gene-drug perturbation associations by differential expression of gene following drug perturbation
Measurement: gene expression by RNA-seq

Increased expression (4):
- BUD31 (BUD31 spliceosome associated protein)
- PPDPF (pancreatic progenitor cell differentiation and proliferation factor)
- ACTR1A (actin related protein 1A)
- NR4A2 (nuclear receptor subfamily 4 group A member 2)

Decreased expression (15):
WTIP DHODH PTPRA INKA2 PHACTR4 BIK ING4 IST1 CABLES2 RFX5 GP6 KIAA1191 BAZ1B ZNF599 CCNDBP1
